Organism: Homo sapiens
Source: Enrichr library Disease Perturbations from GEO
Set type: genes differentially expressed in disease samples or models against controls
Resource: http://www.ncbi.nlm.nih.gov/geo/

Up-regulated or higher (321):
ACKR3, ACP5, ADAM23, ADAMTS19, ADARB1, ADCY1, AFAP1L2, AGT, ALDH1A1, ALLC, ALPK2, ANKRD20A9P, ANKRD22, ARMC12, ASB2, ASPA, ATP6V1G3, AUTS2, BAG3, BAIAP2L1, BCAT1, BCL2A1, BLVRA, BSN, C15orf32,
C1orf105, C1orf21, CATX-1, CBR3-AS1, CCDC126, CCDC180, CCDC74B, CCL17, CCL20, CCL22, CCR7, CD1C, CD1D, CD40, CDKL5, CDY2A, CETP, CHCT1, CHST6, CLIC2, CLIC6, CLYBL, CMA1, CMKLR1, CNIH3,
CNN1, COL16A1, COL8A2, CPNE2, CPS1-IT1, CREB5, CRTAM, CSF2, CSTA, CTNNA2, CWH43, CXCL14, CYB5R2, CYFIP1, CYP1B1, CYP4B1, CYP4F3, CYRIA, CYTH3, DAPK2, DDX43, DENND5A, DGKI, DKFZP586K1520, DMKN,
DMRT1, DNAAF4, DNAJC12, DNAJC5B, DYNLT5, DYRK3, DZIP1, EDIL3, ELP5, EMX2, ENOX1, ETV7, EXPH5, FABP6, FAM167A, FBP2, FERMT2, FEZ1, FHL2, FHOD3, FLJ21369, FUCA1, FYN, GAFA2, GALP,
GBP4, GEM, GHR, GHSR, GIMAP1, GIMAP5, GIMAP6, GIMAP7, GLT1D1, GLUL, GPER1, GPR137B, GPR183, GPRC6A, GRHL1, GRIK1-AS2, GRIP2, GSDME, GZMA, HCAR3, HCG22, HECW2, HERC2P9, HEYL, HLA-DPB2,
HMOX1, HNRNPLL, HS3ST1, HS3ST3A1, HTR2B, IGSF9B, IL13, IL13RA1, IL1A, IL1B, IL23A, IL4R, INSL6, INSM2, ITGA1, ITGB6, IVL, JAKMIP1, JAM2, JDP2, KAZN, KCNMB1, KIAA1549L, KIF26B, KLHL13,
KLHL6, KLRC1, KLRC2, KLRC3, KLRD1, LAIR2, LAMB3, LAMP3, LDHAL6A, LGALS2, LGALSL, LHX9, LILRB3, LINC00158, LINC00327, LINC00421, LINC00641, LINC00943, LINC01370, LINC01482, LMO2, LOC100996425, LOC284648, LOC401052, LOC644450,
LOC728175, LOXL3, LYLDT1, LYRM9, MAL, MAP3K7CL, MB21D2, MDGA1, MEIS2, MFSD6L, MGAT4A, MIA, MICAL3, MIR155HG, MMP7, MS4A14, MS4A8, MTARC2, MYADML2, NCALD, NCF2, NEGR1, NEUROG2, NEXMIF, NEXN,
NHSL1, NHSL3, NMNAT2, NODAL, NOL4, NOTCH2, NPNT, NRCAM, NRG2, OCA2, ODF1, OGDHL, OLAH, OR2T8, OVCH1-AS1, P2RY1, P3H2, P4HA2, PBX4, PDGFRL, PDZD4, PFN2, PHYH, PIK3C2B, PITPNC1,
PLAAT2, PLAAT3, PLAG1, PLEKHG1, POU2AF3, PPARA, PRAME, PRKCH, PRL, PRRT3, PSMA8, PTK2, PTPRM, RAB15, RAB17, RAB27B, RAB32, RASSF4, RGS7, RHOV, RIC3, RMDN2, ROBO1, S100A13, SAXO2,
SEMG2, SERPINB10, SERPINB2, SERPINE3, SERTAD4-AS1, SETBP1, SHE, SHISA3, SLAMF1, SLC13A3, SLC25A41, SLC26A7, SLC35G2, SLC45A3, SLC9C1, SLITRK5, SMIM3, SMYD1, SNCA, SNN, SPINT2, SSTR2, ST3GAL6, STAG3, STAR,
STX1B, STYK1, SV2B, SYNPO2L, TACSTD2, TANC1, TCF7, TERB2, TESC, TFEC, TFPI2, TIAM2, TIGIT, TLCD5, TMEM130, TMEM200A, TMEM266, TNFAIP2, TNFRSF11B, TNFRSF8, TPBG, TPRG1, TRAF1, TRAT1, TRBV5-4,
TRMT9B, TRPC2, TRPC5, TSLP, TSPAN11, TTC29, TUBB2A, TUBB2B, UBD, UBE2U, UNC13C, UNC79, UNQ6494, VCAM1, WIF1, ZFHX4, ZFHX4-AS1, ZG16B, ZNF608, ZNF765, ZNF804A

Down-regulated or lower (279):
EDNRB, IGHV4-31, LOC440040, ARHGAP42, TBR1, DLG3, NLRP2, AGTR2, CCL23, PDZD2, LOC646976, LPAR6, MLC1, LRRK2, CD24, MCTP1, CPA6, CCDC110, AMBP, TEX19, AREG, LOC284561, ACSBG1, SUCNR1, ATOSA,
SULT1E1, FCRL5, RASSF6, KAAG1, BEND5, TEX26, CNKSR3, TMC3, TRPS1, ASAP1-IT2, IFI27, EPHB1, MT1X, ITM2B, SHTN1, IGHV3-30, RIMS3, FXYD2, FLRT1, MYO10, MCTP2, IGKV1D-8, NMRK1, SLC16A6, FLJ40712,
MED18, LOC441052, IPCEF1, AGRP, PPIC, SEC24D, TGFBI, SYCP2L, RALGPS2, CKAP4, XBP1, SASH1, GPR171, MZB1, PRO1596, IGF2BP1, JAML, ZBP1, IGHA1, SKAP2, PECAM1, CD28, RAET1E-AS1, CTDSPL, NECAB2,
C6orf118, PRELID2, CEP15, ERLN, CT45A1, IGLV@, CEMIP2, S100A8, TGFB2, CEP70, VIM, NUDT16L2P, CATSPERE, GTSF1, LOC100131826, CMPK2, TMEM204, CYAT1, SLCO4C1, RRM2, KLHL34, PSAPL1, FAM30A, SORBS2, LINC00937,
DDAH2, ALDH2, LRRN1, HOOK1, COL5A1, LOC100129434, OTUD1, NEFH, PCSK9, OLIG1, MT1M, CIBAR2, TBX15, SCIN, HNF4G, LTBP1, IGHG4, CCL4, L1TD1, CNN3, ZNF483, SNTB1, MUC13, PXDN, DPYSL4,
ERICH5, SNX9, ADCY6, ABCC11, RCBTB2, MAP1B, CSRP2, ACTN3, GPT2, SELL, TNN, SGMS1, IRS1, BMP6, KRTAP17-1, PPP1R26, PDILT, RASL10B, ADORA2B, SPRY2, H3C14, CCR2, AKAP19, DEFB114, BEND6,
NDN, HPCA, ISG15, RBM46, TAFA4, ZAP70, JCHAIN, NSG1, IGKV1-5, C10orf126, IFIT1, FSD2, STARD8, ZNF114, DNMT3B, ERAP1, CYP2J2, CLEC4E, IL33R, PGK2, SAMHD1, ANKRD29, MYO6, LOC100652770, CBLN4,
DACT1, CAV1, TNMD, DUSP6, FADS1, RHOU, BAMBI, FZD2, IFTAP, ACTN1, LOC100507494, LOC157860, IGLL1, STEAP1, PRICKLE1, KIR3DX1, GRM8, RAB42, CD38, CEBPD, ADAM18, RNF130, ZNF826P, PLXDC2, SORBS3,
KBTBD6, MORN5, IGHM, CYP2R1, IGHA2, HOXB2, MEST, GAL3ST1, ACP3, LIAT1, LRRC4, FAM227B, IGKC, SLCO2B1, RGS2, IL6R, TTLL2, RPE65, TLR9, PHACTR3, IGLV1-44, HACD1, CLDN23, CNTFR, IMPA2,
GMPR, EGLN3, DCDC1, JAZF1, SYNM, LGSN, TOM1L1, IGKV1D-13, SYTL3, LAPTM4B, CCDC198, MT1F, MTTP, CRIM1, CHL1, TIMD4, CDH13, MYO1B, HIGD1B, WDR86-AS1, CPM, PITX2, UCHL1, ZNF257, LAG3,
SIPA1L2, ARHGEF40, DEPDC7, GABRA3, HBD, LOC100422737, DRC4, ZNF629, LRRC1, GBP3, CA2, FOXP1, GALNT14, BFSP2-AS1, LAMB1, TMEM51, IGHV3-48, RGS13, KIF16B, IGK, IFNA10, LMNTD1, DDC, TMTC1, IGKV3-20,
GAS2, GAREM1, CRYM, TNFSF18

Set: autism spectrum disorder DOID-0060041 human GSE7329 sample 1033
Study: GSE7329
